# Loperamide (hydrochloride)_NCI-H23

Organism: Homo sapiens
Source: Harmonizome dataset Tahoe Therapeutics Tahoe 100M Perturbation Atlas
Set type: drug perturbation
Association: gene-drug perturbation associations by differential expression of gene following drug perturbation
Measurement: gene expression by RNA-seq

Loperamide (hydrochloride) perturbation in NCI-H23 cell line (Tahoe Therapeutics)

Increased expression (100):
- HSP90AB1 (heat shock protein 90 alpha family class B member 1)
- ITPR2 (inositol 1,4,5-trisphosphate receptor type 2)
- HSP90B1 (heat shock protein 90 beta family member 1)
- PRELID2 (PRELI domain containing 2)
- HSPA5 (heat shock protein family A (Hsp70) member 5)
- ZCCHC7 (zinc finger CCHC-type containing 7)
- RAD51B (RAD51 paralog B)
- ATXN1 (ataxin 1)
- NPM1 (nucleophosmin 1)
- HSP90AA1 (heat shock protein 90 alpha family class A member 1)
- WWOX (WW domain containing oxidoreductase)
- KTN1 (kinectin 1)
- IMMP2L (inner mitochondrial membrane peptidase subunit 2)
- AFF3 (ALF transcription elongation factor 3)
- ERO1A (endoplasmic reticulum oxidoreductase 1 alpha)
- CANX (calnexin)
- AEBP2 (AE binding protein 2)
- AGAP1 (ArfGAP with GTPase domain, ankyrin repeat and PH domain 1)
- KCNMA1 (potassium calcium-activated channel subfamily M alpha 1)
- ENO1 (enolase 1)
- RYR3 (ryanodine receptor 3)
- PTMA (prothymosin alpha)
- GBE1 (1,4-alpha-glucan branching enzyme 1)
- CAMTA1 (calmodulin binding transcription activator 1)
- PDIA3 (protein disulfide isomerase family A member 3)
- SDK1 (sidekick cell adhesion molecule 1)
- RERE (arginine-glutamic acid dipeptide repeats)
- NUCKS1 (nuclear casein kinase and cyclin dependent kinase substrate 1)
- TANC2 (tetratricopeptide repeat, ankyrin repeat and coiled-coil containing 2)
- MBD5 (methyl-CpG binding domain protein 5)
- BBX (BBX high mobility group box domain containing)
- SET (SET nuclear proto-oncogene)
- RPS3 (ribosomal protein S3)
- PDIA4 (protein disulfide isomerase family A member 4)
- RYK (receptor like tyrosine kinase)
- FMN1 (formin 1)
- HELZ (helicase with zinc finger)
- UBR5 (ubiquitin protein ligase E3 component n-recognin 5)
- ANKRD36 (ankyrin repeat domain 36)
- PDE4D (phosphodiesterase 4D)
- KMT2E (lysine methyltransferase 2E (inactive))
- HDGF (heparin binding growth factor)
- PHF21A (PHD finger protein 21A)
- TMEM14B (transmembrane protein 14B)
- AKAP9 (A-kinase anchoring protein 9)
- STYK1 (STY kinase 1)
- RSF1 (remodeling and spacing factor 1)
- CALR (calreticulin)
- TPM3 (tropomyosin 3)
- BNIP3L (BCL2 interacting protein 3 like)
- H2AC6 (H2A clustered histone 6)
- FAM168A (family with sequence similarity 168 member A)
- CHD1L (chromodomain helicase DNA binding protein 1 like)
- PPFIBP1 (PPFIB scaffold protein 1)
- FNDC3B (fibronectin type III domain containing 3B)
- ASCC3 (activating signal cointegrator 1 complex subunit 3)
- HNRNPU (heterogeneous nuclear ribonucleoprotein U)
- ANP32E (acidic nuclear phosphoprotein 32 family member E)
- SHANK2 (SH3 and multiple ankyrin repeat domains 2)
- FXR1 (FMR1 autosomal homolog 1)
- CSDE1 (cold shock domain containing E1)
- PRPF40A (pre-mRNA processing factor 40A)
- SAMD4A (sterile alpha motif domain containing 4A)
- HSPD1 (heat shock protein family D (Hsp60) member 1)
- TOP2A (DNA topoisomerase II alpha)
- ANKRD36B (ankyrin repeat domain 36B)
- MCL1 (MCL1 apoptosis regulator, BCL2 family member)
- HYOU1 (hypoxia up-regulated 1)
- SCD (stearoyl-CoA desaturase)
- HNRNPA3 (heterogeneous nuclear ribonucleoprotein A3)
- MDGA2 (MAM domain containing glycosylphosphatidylinositol anchor 2)
- DIAPH2 (diaphanous related formin 2)
- RPL23 (ribosomal protein L23)
- P4HA1 (prolyl 4-hydroxylase subunit alpha 1)
- TRIM9 (tripartite motif containing 9)
- RPL37A (ribosomal protein L37a)
- RBPJ (recombination signal binding protein for immunoglobulin kappa J region)
- PDIA6 (protein disulfide isomerase family A member 6)
- TPR (translocated promoter region, nuclear basket protein)
- TRA2A (transformer 2 alpha homolog)
- NXN (nucleoredoxin)
- PREPL (prolyl endopeptidase like)
- RPS7 (ribosomal protein S7)
- RNMT (RNA guanine-7 methyltransferase)
- NEK10 (NIMA related kinase 10)
- HNRNPA2B1 (heterogeneous nuclear ribonucleoprotein A2/B1)
- BNIP3 (BCL2 interacting protein 3)
- PNISR (PNN interacting serine and arginine rich protein)
- RPS12 (ribosomal protein S12)
- HNRNPR (heterogeneous nuclear ribonucleoprotein R)
- GIGYF2 (GRB10 interacting GYF protein 2)
- CEP192 (centrosomal protein 192)
- UBE2H (ubiquitin conjugating enzyme E2 H)
- SUPT16H (SPT16 homolog, facilitates chromatin remodeling subunit)
- PFKFB4 (6-phosphofructo-2-kinase/fructose-2,6-biphosphatase 4)
- DIPK2A (divergent protein kinase domain 2A)
- SF3B1 (splicing factor 3b subunit 1)
- KLRD1 (killer cell lectin like receptor D1)
- ZFC3H1 (zinc finger C3H1-type containing)
- SFMBT2 (Scm like with four mbt domains 2)

Decreased expression (100):
- GAPDH (glyceraldehyde-3-phosphate dehydrogenase)
- TXNRD1 (thioredoxin reductase 1)
- TFPI2 (tissue factor pathway inhibitor 2)
- KPNA4 (karyopherin subunit alpha 4)
- STAT1 (signal transducer and activator of transcription 1)
- GRAMD1B (GRAM domain containing 1B)
- AKAP12 (A-kinase anchoring protein 12)
- OSMR (oncostatin M receptor)
- SMURF2 (SMAD specific E3 ubiquitin protein ligase 2)
- EGR1 (early growth response 1)
- PABPC1 (poly(A) binding protein cytoplasmic 1)
- SLC38A2 (solute carrier family 38 member 2)
- ELL2 (elongation factor for RNA polymerase II 2)
- RTN4 (reticulon 4)
- HERC4 (HECT and RLD domain containing E3 ubiquitin protein ligase 4)
- SRGAP1 (SLIT-ROBO Rho GTPase activating protein 1)
- RAB7A (RAB7A, member RAS oncogene family)
- NFE2L2 (NFE2 like bZIP transcription factor 2)
- TM4SF1 (transmembrane 4 L six family member 1)
- PHLDA1 (pleckstrin homology like domain family A member 1)
- KLF7 (KLF transcription factor 7)
- NABP1 (nucleic acid binding protein 1)
- CDK17 (cyclin dependent kinase 17)
- SPRED2 (sprouty related EVH1 domain containing 2)
- MARCHF4 (membrane associated ring-CH-type finger 4)
- ITGB1 (integrin subunit beta 1)
- LOC102724023 (glutamine amidotransferase class 1 domain containing 3B)
- PHLDB2 (pleckstrin homology like domain family B member 2)
- TRIO (trio Rho guanine nucleotide exchange factor)
- EXT1 (exostosin glycosyltransferase 1)
- STC1 (stanniocalcin 1)
- ZNFX1 (zinc finger NFX1-type containing 1)
- PNPT1 (polyribonucleotide nucleotidyltransferase 1)
- IGF1R (insulin like growth factor 1 receptor)
- ZFAND3 (zinc finger AN1-type containing 3)
- ADAR (adenosine deaminase RNA specific)
- VIM (vimentin)
- KLF6 (KLF transcription factor 6)
- TRIP12 (thyroid hormone receptor interactor 12)
- POLR2A (RNA polymerase II subunit A)
- RASAL2 (RAS protein activator like 2)
- ITGA2 (integrin subunit alpha 2)
- SEMA3C (semaphorin 3C)
- PLSCR1 (phospholipid scramblase 1)
- ARPC2 (actin related protein 2/3 complex subunit 2)
- SLC4A7 (solute carrier family 4 member 7)
- YBX3 (Y-box binding protein 3)
- PTPN12 (protein tyrosine phosphatase non-receptor type 12)
- EIF2AK2 (eukaryotic translation initiation factor 2 alpha kinase 2)
- JMJD1C (jumonji domain containing 1C)
- ACTG1 (actin gamma 1)
- LATS2 (large tumor suppressor kinase 2)
- GNB1 (G protein subunit beta 1)
- DDX5 (DEAD-box helicase 5)
- GPHN (gephyrin)
- NIPBL (NIPBL cohesin loading factor)
- MKI67 (marker of proliferation Ki-67)
- ATP5F1B (ATP synthase F1 subunit beta)
- SIPA1L1 (signal induced proliferation associated 1 like 1)
- HIVEP2 (HIVEP zinc finger 2)
- ABL2 (ABL proto-oncogene 2, non-receptor tyrosine kinase)
- MAP3K14 (mitogen-activated protein kinase kinase kinase 14)
- CLTC (clathrin heavy chain)
- ACTN1 (actinin alpha 1)
- FUS (FUS DNA/RNA binding protein)
- SNAP25 (synaptosome associated protein 25)
- NFAT5 (nuclear factor of activated T cells 5)
- TFPI (tissue factor pathway inhibitor)
- YWHAZ (tyrosine 3-monooxygenase/tryptophan 5-monooxygenase activation protein zeta)
- DCBLD2 (discoidin, CUB and LCCL domain containing 2)
- CRK (CRK proto-oncogene, adaptor protein)
- CMSS1 (cms1 ribosomal small subunit homolog)
- DOCK3 (dedicator of cytokinesis 3)
- CLIP1 (CAP-Gly domain containing linker protein 1)
- MYPN (myopalladin)
- SNX9 (sorting nexin 9)
- NRG1 (neuregulin 1)
- ATP11A (ATPase phospholipid transporting 11A)
- TMEM41B (transmembrane protein 41B)
- SMURF1 (SMAD specific E3 ubiquitin protein ligase 1)
- KPNB1 (karyopherin subunit beta 1)
- PALM2AKAP2 (PALM2 and AKAP2 fusion)
- AHNAK (AHNAK nucleoprotein)
- RIGI (RNA sensor RIG-I)
- SFPQ (splicing factor proline and glutamine rich)
- CAPZA1 (capping actin protein of muscle Z-line subunit alpha 1)
- STAU1 (staufen double-stranded RNA binding protein 1)
- CCND1 (cyclin D1)
- MYL12B (myosin light chain 12B)
- ZC3HAV1 (zinc finger CCCH-type containing, antiviral 1)
- PTPRF (protein tyrosine phosphatase receptor type F)
- FBXO11 (F-box protein 11)
- FHL2 (four and a half LIM domains 2)
- MMP12 (matrix metallopeptidase 12)
- RUSC2 (RUN and SH3 domain containing 2)
- BMAL2 (basic helix-loop-helix ARNT like 2)
- IL6ST (interleukin 6 cytokine family signal transducer)
- ATAD1 (ATPase family AAA domain containing 1)
- THSD4 (thrombospondin type 1 domain containing 4)
- GATAD2B (GATA zinc finger domain containing 2B)
